Organism: Homo sapiens
Source: Harmonizome dataset LINCS L1000 CMAP Signatures of Differentially Expressed Genes for Small Molecules
Set type: small molecule perturbation
Association: gene-small molecule associations by differential expression of gene following small molecule perturbation
Measurement: gene expression by L1000 assay

Increased expression (63):
- TWF2 (twinfilin actin binding protein 2)
- SERPINA3 (serpin family A member 3)
- VDAC1 (voltage dependent anion channel 1)
- CD36 (CD36 molecule (CD36 blood group))
- FGA (fibrinogen alpha chain)
- 1060P11.3
- FOXN3 (forkhead box N3)
- ANG (angiogenin)
- CELF2 (CUGBP Elav-like family member 2)
- SERPINA5 (serpin family A member 5)
- RGS10 (regulator of G protein signaling 10)
- GSTA4 (glutathione S-transferase alpha 4)
- ZCCHC24 (zinc finger CCHC-type containing 24)
- RIPOR2 (RHO family interacting cell polarization regulator 2)
- BASP1 (brain abundant membrane attached signal protein 1)
- DEFB1 (defensin beta 1)
- ASS1 (argininosuccinate synthase 1)
- RNASE4 (ribonuclease A family member 4)
- TCN1 (transcobalamin 1)
- BDH1 (3-hydroxybutyrate dehydrogenase 1)
- DDX3Y (DEAD-box helicase 3 Y-linked)
- RAB40B (RAB40B, member RAS oncogene family)
- LXN (latexin)
- KDM5D (lysine demethylase 5D)
- TST (thiosulfate sulfurtransferase)
- EPB41L3 (erythrocyte membrane protein band 4.1 like 3)
- ITPR2 (inositol 1,4,5-trisphosphate receptor type 2)
- CHRDL1 (chordin like 1)
- PSAP (prosaposin)
- RARRES2 (retinoic acid receptor responder 2)
- FKBP11 (FKBP prolyl isomerase 11)
- N4BP2L1 (NEDD4 binding protein 2 like 1)
- CEACAM5 (CEA cell adhesion molecule 5)
- RNF144A (ring finger protein 144A)
- C1RL (complement C1r subcomponent like)
- MVP (major vault protein)
- MTSS1 (MTSS I-BAR domain containing 1)
- BACE2 (beta-secretase 2)
- IGFBP1 (insulin like growth factor binding protein 1)
- RAB4A (RAB4A, member RAS oncogene family)
- TCF7L2 (transcription factor 7 like 2)
- ADH1B (alcohol dehydrogenase 1B (class I), beta polypeptide)
- GDPD5 (glycerophosphodiester phosphodiesterase domain containing 5)
- ALOX5AP (arachidonate 5-lipoxygenase activating protein)
- TMPRSS3 (transmembrane serine protease 3)
- PDZK1IP1 (PDZK1 interacting protein 1)
- GPR137B (G protein-coupled receptor 137B)
- APOD (apolipoprotein D)
- MUC5B (mucin 5B, oligomeric mucus/gel-forming)
- FGL1 (fibrinogen like 1)
- ERBB3 (erb-b2 receptor tyrosine kinase 3)
- CST4 (cystatin S)
- CLGN (calmegin)
- IRS2 (insulin receptor substrate 2)
- MLPH (melanophilin)
- CP (ceruloplasmin)
- FGG (fibrinogen gamma chain)
- TBC1D8 (TBC1 domain family member 8)
- TGM2 (transglutaminase 2)
- HNMT (histamine N-methyltransferase)
- TMC5 (transmembrane channel like 5)
- CST1 (cystatin SN)
- EIF1AY (eukaryotic translation initiation factor 1A Y-linked)

Decreased expression (74):
ADD3, ANPEP, ANXA1, AQP1, AURKA, CA2, CAV1, CCNA2, CCNB1, CD320, CD34, CDC20, CDKN3, CEP55, CHI3L1, CHN1, CKS2, COL15A1, COL1A1, COL1A2, COL3A1, COL6A3, CXCL8, DCN, DHRS2,
DPYSL3, ECT2, EFEMP1, EIF5A, EMP1, EREG, FABP5, FGFR2, FILIP1L, FOSL1, GABPB1, GINS1, H2AX, H2BC8, HAT1, HSPA8, IGFBP7, IPO13, ITM2A, KIF20A, KRT19, LUM, MAD2L1, MAGEA3, MELK,
NRN1, NTRK2, ODC1, PBK, PHLDA1, POSTN, PTMA, RFC5, RGCC, RNF138, RRM2, SERPINE1, SPC25, SQOR, SSBP2, STC2, TPM4, TPSAB1, TPSB2, TPX2, TSPAN7, UBE2C, UBE2E3, XIST

Gene list: BRD-K52911425_GDC-0941_HEPG2_24_h_3.33_um
